Gene set: PROKR2 knockdown 96h HA1E
Species: Homo sapiens
Database: Enrichr library L1000 Kinase and GPCR Perturbations
Set type: genes differentially expressed after knockdown, knockout, mutation or overexpression of the named gene
Resource: https://clue.io/

Up-regulated or higher (300):
ZBTB40, BRINP2, ATP1B4, ELSPBP1, LOC100131510, PIWIL1, RASAL2, LPAL2, GABRG3, C1orf116, ARMH3, CYB5R4, NDST1, TRMT44, PBRM1, IRF2BP1, ULBP1, SLC18A3, TADA3, PRDM13, GOLIM4, NXF2, NUP54, RPL9, PDHA1,
RASGRP2, ZNF460, SAGE1, STAT5B, KRTAP4-7, B3GALT5, LOC51145, YOD1, C2CD2L, LOC1720, COPS2, GEMIN7, IL3, GATB, ADAM7, NGDN, CST3, GPR45, DHRS7B, SNHG3, CATR1, GNL3L, DBI, CLCN2, TIPARP,
ABL2, OR10C1, SIM1, GAGE1, KRT31, RNFT1, GP6, TRPM6, LYRM1, SIGLEC5, GAPDH, SOS2, PHF8, MUS81, HIF3A, ALLC, DOP1B, FAM13C, NACA, ADAMTS20, ADCY9, CDY1, DKC1, ATXN3L, H1-4,
PRKD3, PSG4, GPC3, TLR6, TAPT1, LENEP, HMGB2, RAP1A, KIF1C, DOCK3, GNL3LP1, PTH, KIF4A, RPL35A, HOXA4, C9, BAIAP2L2, SPX, PDE3A, TAL1, GPR135, APEX2, TUBG1, ADNP, PLA2G2E,
ADTRP, MAGEB4, DKFZP434C153, FAF1, ADSL, CYLC1, HOXC4, CUL1, UBC, VPS52, CD28, GLRA1, COPS4, IRGC, POLR2J4, COPS6, H1-5, RGR, KRT35, ZNF674, ACTG1, ATP10D, ZNF471, ABCB1, PAQR5,
ZNF136, CDK1, TTC21B, HES2, PISD, INSL5, AIMP1, TSPAN8, ADRB1, DDHD2, CACNG1, ITGB1, FOXRED2, OR1F2P, IFNA8, USP49, DCLRE1A, WASL, RPL37, H2BC14, HSPBP1, AP4E1, SCAF11, DDX5, GPR75,
ST3GAL4, CNOT4, ADCYAP1R1, FAM76A, STAT5A, SLC6A6, ZNF614, WARS2, MCF2L, TTTY2, FAM224A, PLA2G3, BANK1, FLJ42627, GP5, RPS13, CUEDC2, STEAP4, AGBL3, OR2S2, ISOC1, TRAP1, H2BC11, GPHN, NEK1,
SERINC3, CMKLR1, LRRC37BP1, MRPL17, CHRNB4, KNL1, MINDY2, ERICH1, CHRNB3, BTG4, RNF32, AP1G1, ZNF175, CDH3, DBF4B, URB2, LYST, ADAM18, TTLL5, RPL3, MIOS, PLCB2, SNORA21, MUSK, SCN11A,
RHD, LOC647070, DCP2, PPIAL4A, TRIP4, RAVER2, PHF20, LYRM4, IL12B, H4C1, KRT85, FLJ21369, ANKRD34C, CYP2W1, ID2, TMEM260, TPT1, OR2B6, HYDIN, CYLD, RPLP1, RPS3A, MLLT10, APP, MED12,
IMPG1, LAS1L, RPS6, GGCX, CRCP, GAS2L1, TMF1, ZNF41, BAZ2B, H4C7, C6orf120, THRB, FBXO4, MLNR, LOC282997, RARS2, IFNA6, DHRS11, KCNC3, ASPHD1, OTUD4, MYL4, LARP7, FOXL1, STAG3L1,
PRKAG2, PDE1C, POTEKP, FAM30A, HOXC8, RPL27, COLEC11, MAGIX, FLJ13224, ALX3, RPS28, PDE11A, RNF34, SIK1, TOMM34, CEACAM3, OPRM1, OR2J2, FEV, N4BP2L2-IT2, ENDOU, ZNF355P, UNC93A, LOC100131298, TBC1D10B,
CHIC2, CDK5R1, IGFBP3, SHANK2, KCTD5, CHAT, HCRT, ADGRE3, ALOXE3, LOC100287483, PI15, MPL, ERC2-IT1, STRADA, GSTO1, CNTN5, HBQ1, COL4A3, SIGLEC15, ASB4, LTC4S, ACSM3, FASLG, FOXK2, MYOM1

Down-regulated or lower (300):
KLKB1, SLC2A5, CELA2A, C1R, ADAMTS2, LOC100508797, PGM5, GPC4, OR1G1, MUM1, TAX1BP3, FKBP15, NFATC2IP, RRP7A, PNPLA2, LHB, IGH, POLR2E, ALG8, PBX3, SLC12A4, MDFI, MATN1, TTLL1, SNPH,
IL24, KCNJ13, SLC2A11, APEX1, SZT2, ACTR1B, WIPI2, ZEB1, FAM149B1, ENPP4, RAN, TUBG2, RECK, NOS2, SNED1, MTMR14, ITIH4, NRG1, LRCH3, IGHV5-78, TMEM50A, PLEKHA5, RRAGA, RABL3, FKBP4,
SH3BP5, HLA-C, FGB, PRKAB1, NLGN4Y, PPP2R1B, PCSK7, BRIP1, FBXW12, PARVA, HPSE, DHFR, HOXB3, GNRH2, ZNF384, MYL10, HERC6, LGALS13, SDF2, XRCC1, POU6F1, YBX3, MBD3, ZNF484, MEAK7,
VAMP4, PROCR, RTEL1, TKFC, ERAP1, SMC2, BBS1, ZBTB6, APOL6, DLG4, GCGR, RAB26, NHERF2, LOC79999, HSPA4, NOP56, ZNF75D, FLAD1, CLEC2D, PLD2, DESI1, RNF2, CCT5, SPC25, AP4S1,
KRT3, NOL6, ZDHHC3, VWA8, SLC2A2, PCYT1B, RGS3, SNRPD3, CACNA1A, EGFL6, ALDOB, WDR59, CHRNB1, VWA7, GPR27, RAB6A, SLC25A1, CLPP, DARS2, LSR, AFM, ZNF35, IRF4, INPP5K, MATK,
NEIL1, FZD9, MAGOH2P, MACO1, TUBB4B, FBLN1, DHX29, MLF2, APBA1, MEG3, CYP3A43, TMEM238L, DPYSL4, PDPN, SMG9, LZTFL1, CACNB3, GPR137, ZMYM1, STK38, REL, RAD51D, IGL, APOL2, CLOCK,
S100A1, CHM, STARD8, OGN, METTL4, TXNRD2, CABIN1, LIME1, CFB, RTN4, KRT81, HTR7, PIERCE1, IL15RA, ARMC7, HGD, R3HDM2, DOCK2, TMEM109, GABARAPL1, INPP4A, DDX19A, UPB1, OAZ3, NME1,
CLCN1, MAP3K9, SLC25A22, ITFG2, FOXM1, PPIB, THTPA, SLC5A5, SLC25A46, NDUFS1, ALKBH4, GRINA, WDR18, ARHGEF7, FAM174C, SEL1L3, NCDN, PSMD11, PON1, ELL, ACTG2, SLC25A16, HMGXB3, PTPN6, NEB,
RNF208, LMF2, IL2RA, SULT4A1, UBE2L3, MADCAM1, STX2, KNTC1, HDGF, TMEM222, FRS3, TCEA2, LPAR2, ELAC1, LYRM9, FBXO40, SORBS1, GLP1R, LGALS1, DNM1, PRSS53, FTH1P5, GLI1, LRP1, PRM1,
GLRX3, RPL13P5, KHK, TBC1D22A, PSMD5, COLQ, KCTD2, IKZF4, MRPS18C, VCAN, REX1BD, TOMM40, SSBP1, NPTX2, TOP6BL, LMAN2, CDK2, KRT37, NT5E, GNPTAB, RAB2A, ARL8B, SLC9A7, MEGF6, MROH9,
APOBEC3G, FILIP1L, SUPT7L, IGHG1, LYPLA2, FCN2, IGHA1, FGF6, FAM204A, SLC33A1, ETV1, C1orf35, SKP2, CRABP2, CTAGE9, DAO, TGIF1, PAX9, HOXA11, ATP6V1H, DOCK9, SLC1A5, SDF2L1, CLSTN3, RAB3A,
ZNF174, ZNF79, HUNK, ZBTB7A, MYBPC3, ZNF257, STX6, CHRDL1, WIZ, MUC1, ZNF391, SIGMAR1, TUBB3, DRC3, KANK3, LYPLA2P1, HMMR, GEMIN2, PPP4C, ULK1, ANKH, FAM114A2, MOGS, CBX7, GALR3
